# DDX5 Th17 cells Knockout GSE70108

Organism: Mus musculus
Source: Enrichr library RNA-Seq Disease Gene and Drug Signatures from GEO
Set type: genes differentially expressed between conditions of a GEO RNA-seq study
Resource: http://www.ncbi.nlm.nih.gov/geo/

Up-regulated or higher (498):
Cmah Pold1 Oxct1 Inpp4b Knl1 Cabin1 Dgka Uhrf1 Eif2s3x H3c7 Elavl1 Nfatc1 H4c6 Map3k7 HIST1H2AP Snx5 Pa2g4 Cct7 Psat1 Rps18 Farsb Dclk1 Rpl9 Rpl8 Tmem38b
Rps7 H3c10 Dut Prrc2a Dgkz Cenpe Nucks1 Nrn1 Rps5 H3c8 Rbbp4 Anapc1 Ybx3 H1f2 Hmgb2 Slc25a17 Rpl37a Msn Rpsa-ps10 Hnrnpab Eif4b Itga4 Asns H2bc24 Snrpb
Hspa4 Lars1 Rpl10-ps3 Dpysl2 Mbp Kif11 Ipo7 Rps6-ps4 Rps12-ps3 mt-Co2 Rpl27a Ptbp1 Tpr Rplp1 Fam107b Eprs1 Actr2 Abcd3 Rps15 Kif15 Ran mt-Cytb Mcm3 Iqgap1 Naa50
Nek7 H3c2 Rpl18 Pfas Rpl7 Tpx2 Sptbn1 Utp20 Rpl15-ps3 Gm15500 Hcfc1 Pabpc1 H2ac12 Pik3cd Rapgef6 Tmsb10 Phgdh Nup160 Ctcf Rps29 Mybbp1a Polr2b Nop58 GM10717 Cnbp
Hmgb1 Supt16 Rps15a Topbp1 Eef2 Naa15 Slc16a1 Kif20a Rps27a Gm10275 Cbx5 Ccna2 Rps11 Rpl13 Trim28 Gart Espl1 H2bc15 Rpl27-ps3 Gars1 H2bc8 Ptpn7 H2ac4 Rps2 Acsl5
Tmem131l Pfn1 Akt2 Nup153 Cdk4 Dtl Nsd2 Rack1 Srsf1 Grk6 Eea1 Mthfd1 Rps23 Tubb4b Elp1 Ccnb1 Xpo1 Usp1 Gvin2 Mcm5 H2ac15 Rpl7a G3bp1 Eif4g2 GM10800
Pcna H2bc14 Chst2 H2ac20 Anapc5 Smc3 Ect2 Npm1 H4c11 Brd4 Ezh2 Hnrnpk Hspd1 Ywhaq H4c2 Pabpc4 H1f5 Stk26 Uba52rt Cad Apobec3 Tcp1 Ppia Idi1 Slc25a5
Phc3 Nucleolin H1f1 Uba1 H2bc4 Smc2 Eef1a1 Rif1 Slamf6 Hnrnpu Prpf19 Arhgdib Slc29a1 Rps3a1 Rpl37 Myh9 Fignl1 Ybx1 Mif Tfdp1 Ddt Rangap1 Set Slc7a5 Rps10
Fasn Srebf2 Rad23b Amd1 H2bc7 Prc1 Rps17 Rps13 H2ac22 Eif3b Smchd1 Paics Eif3l Hspa8 Ptp4a3 H2bc3 Ddx17 Gprin3 Ncapg Cct8 Prrc2c Acaca Ywhae Dhx9 Nop56
Smarca5 Rps27 Herc3 H4c12 Pcbp2 Nap1l1 Gm7536 Ucp2 Cct2 Prpf8 Cyp51 Cd3e Tcea1 Cfl1 Dek Ipo11 Ppip5k2 Hmgcs1 Bzw2 Actn4 Dgkk Rpl4 H3c4 Rpl10a Rpl10a-ps1 Cd84
Rpl26 Mki67 Kif20b Ulbp1 H2ax Rps3a2 Nolc1 Serinc3 Mycbp2 Usp24 Cenpf Limd2 H2ac10 Arhgef3 Srsf3 Nup210 Nsun2 Rps12 Atic Tubb5 Mars1 Mta2 Slc38a1 Eif3f H2az1
H1f3 Wdr82 GM10718 Eif3c Rpl11 Hdac7 Hsp90ab1 Ptma Top2a Rpl32 H2ac7 H2ac8 Atp5f1b Mcm4 Tmpo Snrnp200 Sf3b3 Rps25 Hells GM10721 H4c3 Son Tiam1 H2ac11 Dhx15
Heg1 Tmem245 Lcp1 H2ac19 Mbnl1 Gstt3 Cbx3 Hjurp Rrm1 Got2 Hnrnpa1 Cs Ticrr Rpl14 Srrm2 Rps23-ps1 Rbbp7 Ddx21 Syncrip Rps19 Rplp0 Cip2a Abce1 Macf1 Ubb
H4c1 Tuba1b Rps14 Zc3h12d Lars2 Ywhaz Ssrp1 Dock11 Tex15 Khsrp Cdca7 Ivns1abp Rplp2 Eef1g Kpna3 Pola1 H2bc18 H2bc11 H2bc22 Cct3 Lig1 H3c15 Rps27l Eftud2 H4c4
Kars1 Ssh2 S100a6 Rcc2 Lcp2 Atp5f1a Mcm6 Ckap5 Bub1b Etf1 Kif4 Smc4 Srrt H2ac6 Impdh2 H4c17 Rps9 H1f4 Rpl19 Vcp Rrm2 Angptl2 mt-Nd1 Lef1 Mcm2
Coro1a Hsp90aa1 Ppp2r5c Eif3e Top1 Ctc1 Tardbp Hmgcr Srsf2 Rpl3 Cct5 Rps6 H2bc12 Txnrd1 Eif5a GM15662 Prdx1 Gramd1b Hnrnpl Mat2a Ptpn6 Rps8 Uba2 Hivep3 Slc1a5
Cep192 Ncapg2 Nme2 Mdn1 Eif4g1 GM11168 Rpl23a Uqcrc2 GM10719 Rasgrp1 Nasp Hnrnpr Xpo4 Casp4 Cdc20 H2bc6 Hnrnpf Mllt3 Psmd2 Srsf7 Rpl18a Capza1 Ipo9 Lmnb1 Syne3
Eri1 mt-Nd3 Sh3kbp1 Ipo5 Ddx3x GM10801 H3c1 Axl Ccdc107 Rpl15 Rpa1 Caprin1 Rpl6 H4c8 Adam10 H3c6 Dnmt1 S100a4 Trbc2 Rpsa Eef1b2 Nup188 Hp1bp3 Heatr1 Mcm7
H2bc9 Rpl24 Tcof1 Rps26 Btf3 Hspa9 Tcf7 Rps4x Hnrnpa2b1 Rpl29 Cct4 Arhgef6 Gstt2 Rpl34 Atf7ip Fam111a Kpna2 Mdc1 Rad21 Rpl13a Actb Rpl17 H2ac13 H3c3 Trp53
Ints7 H4c18 Ikzf1 Smarcc1 Rilpl2 Tbl1x Ncapd3 Kpnb1 Rpl21 Aspm H3c11 Pdcd11 Gvin4 mt-Nd2 H2ac18 C1qbp H3c13 Lbr Rps24 Nup205 Hmmr Rps21

Down-regulated or lower (497):
Bltp1, Jcad, 9930111J21Rik2, Abca1, Abcc1, Abtb2, AC149090, Acap1, Acly, Aco2, Acsl4, Actg1, Adam19, Adarb1, Aebp2, Aff4, Ago2, Ahnak, AI314180, Akap13, Akap9, Aldoa, Ankib1, Ankrd17, Anxa2,
Ap2b1, Arap2, Arel1, Arf6, Arhgap30, Arid5a, Arrb1, Asph, Atl3, Atp10d, Atp11a, Atp11b, Atp2b4, Atrnl1, B2m, B4galt5, Basp1, Bbx, Bcl2, Bend4, Bhlhe40, Birc6, Bltp3b, Bnip3, Bnip3l,
Brwd1, Bsg, Btg1, Btla, Calcrl, Calm1, Calr, Calu, Camk4, Capza2, Cbl, Cblb, Ccdc71l, Ccl20, Ccnd2, Ccnt2, Ccr4, Ccr7, Ccr8, Cd2, Cd200, Cd24a, Cd274, Cd28, Cd44,
Cd47, Cd5, Cd53, Cd6, Cdc42se1, Cdc50a, Cdh17, Cdk6, Cdkn1a, Cep170, Cep350, Cers6, Cflar, Chd9, Chp1, Cish, Ckb, Clcn3, Clcn5, Cldnd1, Clic4, Cnot6l, Copa, Copg1, Coro7,
Cpd, Cpeb4, Creb3l2, Crem, AIM1, Csnk1a1, Csrnp1, Ctla4, Cxcr4, Cyfip2, Cysltr2, Cyth1, Cyth4, Cytip, D16Ertd472e, Ddb1, Ddit4, Ddx5, Ddx6, Dennd5a, Dgat1, Dnajc1, Dnajc5, Dock2, Dusp11,
Dusp4, Dusp5, Dennd11, Ebf1, Edem1, Egln3, Ehd1, Eif4a1, Eif4a2, Emb, Eno1, Ermn, Ero1a, Etnk1, Ets1, Etv6, Ezr, Fam117b, Fam162a, Fchsd2, Fem1b, Fermt3, Flna, Flnb, Fnbp1,
Fndc3a, Fosl2, Foxo1, Furin, Galc, Gapdh, Gapvd1, Gata3, Gem, Gls, Glud1, Gm10359, Gm12671, Gm15280, Gm17131, Mtrnr2l7, Gm42785, Gm42927, Gm45038, Gmfb, Gna13, Gnpda1, Golgb1, Gpr132, Gpr65,
Gramd1a, Gsn, Gys1, H1f0, H2-D1, H2-K1, H2-Q7, H2-T23, Hdlbp, Helz2, Herc1, Hif1a, Hipk1, Hipk2, Hk1, Hk2, Hnrnpul2, Hsp90b1, Hspa5, Htt, Ibtk, Id2, Ifnar1, Igtp, Il12rb1,
Il12rb2, Il13, Il17a, Il17f, Il2, Il21, Il21r, Il22, Il24, Il2ra, Il2rb, Il4ra, Il7r, Inhba, Inpp5b, Irf4, Irgm1, Irs2, Itgav, Itgb1, Itk, Itm2b, Itm2c, Itpkb, Itpr1,
Itpripl2, Jak2, Jak3, Jarid2, Jmjd1c, Junb, Kcnn4, Kdm2a, Kdm5b, Kidins220, Klf6, Kmt2c, Krit1, Ktn1, Lamc1, Ldha, Lgals1, Lif, Lilrb4b, Lilrb4a, Lmna, Lnpep, Lpp, Lrrc58, Lrrk2,
Lta, Ltn1, Lum, Ly6a, Ly75, Lyst, Maf, Malt1, Man1a, Map2k1, Map3k1, Map3k20, Map3k8, Map4k4, Mapkapk2, Mapkapk3, Marcks, Mdfic, Mdm4, Med13l, Mfhas1, Mga, Mib1, Mier1, Mlec,
Mllt6, mt-Atp6, mt-Co1, mt-Co3, mt-Nd5, Myo10, Myo1g, Nabp1, Nckap1l, Ncoa3, Ndrg1, Ndst1, Nedd4, Neurl3, Nf1, Nfat5, Nfkb1, Nfkb2, Nfkbia, Niban1, Nisch, Nktr, Nlgn2, Noct, Notch2,
Npc2, Nsd3, Ntrk3, Oas3, Odc1, Ogt, Osbpl3, Osbpl8, Ostf1, P4hb, Pafah1b1, Parp14, Paxbp1, Pde4b, Pdgfb, Peli1, Penk, Pgam1, Pgk1, Phf20l1, Picalm, Pign, Gpi1, Pik3cg, Pim1,
Pitpnm1, Pkm, Plekha2, Plod2, Plscr1, Pmepa1, Pnisr, Ppp1cb, Ppp1r3b, Prdx2, Psmd8, Ptbp3, Ptp4a2, Ptpn4, Ptprj, R3hdm1, Rab6a, Rab8b, Rabgap1l, Rac1, Rai14, Ranbp9, Rap1b, Rap1gds1, Raph1,
Rasa2, Rbm3, Rbm5, Rbpj, Rc3h1, Rest, Rftn1, Rgs1, Rgs2, Ric1, Rictor, Rigi, Riok3, Rnf157, Rnf19b, Rnf213, Rnh1, Rock2, Rora, RP24-560O24, Rps6ka3, Rsrp1, Runx1, Runx3, S1pr1,
Samhd1, Satb1, Scd1, Scd2, Sco1, Sdc1, Sdf4, Sec31a, Sema4f, Serinc1, Serpinb6b, Serpinb9, Serpine1, Serpinf1, Sesn3, Setd5, Setx, Sf3b1, Shisa5, Skil, Slc15a3, Slc16a3, Slc25a36, Slc2a1, Slc2a3,
Slc2a6, Slc30a9, Slc38a6, Slc4a7, Slc6a6, Slco3a1, Slk, Smg1, Smim3, Smox, Snx18, Socs3, Sox5, Spp1, Srgap3, Srgn, Ssr3, St3gal1, Stat1, Stat2, Stat3, Stat5a, Stat5b, Stom, Stra6,
Suco, Surf4, Sympk, Tagap, Taok1, Tap1, Tapbp, Tcf20, Tcf25, Tes, Tet2, Tfrc, Tg, Tgfbr3, Tgm2, Tgoln1, Themis, Timd2, Timp1, Tmbim6, Tmem176a, Tmem72, Tmf1, Tmsb4x, Tmtc2,
Tmx3, Tnfaip3, Tnfrsf18, Tnfrsf4, Tnfrsf8, Tnfrsf9, Tnfsf11, Tnfsf8, Tpi1, Tpt1, Tra2a, Traf1, Trafd1, Trim25, Trim30a, Trp53inp1, Trps1, Ttc3, Ttc39c, Ubald2, Ubc, Ubl3, Ubn2, Ubr4, Ubr5,
Uhmk1, Upp1, Vdac1, Vdr, Vim, Vldlr, Vps13d, Vps37a, Wdr1, Wdr26, Wnk1, Wsb1, Wwp1, Ywhag, Zbtb32, Zbtb38, Zbtb7a, Zc3h7a, Zc3hav1, Zeb1, Zfc3h1, Znfx1

Study: GSE70108
